Gene list: YY1 KO MOUSE GSE39009 CREEDSID GENE 76
Species: Mus musculus
Database: Enrichr library TF Perturbations Followed by Expression
Study: GSE39009
Set type: genes differentially expressed after knockdown, knockout, mutation or overexpression of the named gene
Resource: http://www.ncbi.nlm.nih.gov/geo/

Up-regulated or higher (249):
Lgals1, Rpl26, H19, Postn, Rps28, Ipo7, Atp6v0c, Gyg1, Rps27a, Atp6ap2, Rpl19, Eef1a1, Rps4x, Rpl15, Rgcc, Mycbp2, Nedd8, Cfd, Crip1, Pdcl3, Gstm5, Lamp2, Asb5, Ndufa1, Rps20,
Cyb5r1, C1qbp, Myot, Cstb, Prg4, Rpl7, Cryab, Eef2, Myh3, Rcan1, Tnfrsf12a, Rpl13a, Acta1, Rpl11, Fhl1, Ero1a, Gsn, Pabpn1, Banf1, Cox14, Ube2g1, Tuba1b, Rtn4, Irs1, Gpx4,
Smpx, Casq2, Usp47, Gabarap, Wnk1, Pgam2, Myl12a, Ufc1, Chrnb1, Rpl28, Col1a2, Actn2, Stbd1, Nop10, Rpl14, Col3a1, Hspa5, Popdc3, Atp6v1g1, Degs1, Akr1a1, Anxa1, Tnnt1, Rpl34, Cdh13,
Lmcd1, Myf6, Epdr1, Psmb6, Rnh1, Ablim1, Arpc2, Csde1, Ccn2, Ndufa2, Vcp, Rps26, Sln, S100a10, Ensa, Rps21, Rpl39, Mrfap1, Dnaja4, Hsp90ab1, Arl6ip5, Ghitm, Ctsz, Flnc, Itm2a,
Ctss, Rpl13, Gapdh, Rpl23, Pfn1, Ehd4, Ybx3, Bgn, Rps7, Rpsa, Hspb1, Uba52, Rpl37a, Otulin, Dynll1, Myh8, Myl4, Cct6a, Ccl8, Map1lc3a, Psma3, Ifrd1, Hax1, Aspn, Igf2r,
Mid1ip1, Cdkn1a, Myh6, Psma2, Trdn, Hspa8, Morf4l2, Snrpd2, Fn1, Prkar1a, Srp19, Pvalb, Ank3, Samd4, Rps12, Rps5, Cnbp, H3f3b, Gstp1, Tppp3, Ppm1b, Gdi2, Mylpf, Rpl35a, Rps17,
Rpl35, Homer2, Rps8, Cfl2, Myh4, Lgals3, Rps10, Snrpe, Cops9, Hint1, Rps14, Tnnc1, Rack1, Des, Thbs4, Ankrd1, Rps2, Rpl9, Park7, MT2A, Rps23, Clic4, Ankrd2, Rplp0, Psmd6,
Fst, Rhoq, Bag1, Psma5, Rps3, Apobec2, Kat2b, Peg3, Rps24, Actn3, Lats2, Myog, Oaz1, Bex1, Lmod2, Mknk2, Bud31, Rpl3, Nfe2l1, Gpx1, Rnf115, Rpl27a, Tubb6, Hsp90aa1, Ndrg4,
Cd81, Nars1, Tnni1, Rplp2, Rps27l, Xirp1, S100a6, Rpl24, Igf2, Rps15, Rpl7a, Rpl36a, Tcp1, Pfn2, Tmed2, Saraf, Ptges3, Rrad, Ldb3, S100a4, Enah, Hacd1, Actg1, Atp2a2, Naca,
Selenop, Eif3c, Swi5, Rpl38, Hcfc1r1, Rpl10, Esd, Myl2, Myoz2, Hspb8, Gpc1, Eif5a, Eid1, Csrp3, Selenow, Atp1b4, Mgp, Psmd8, Myh7, Hspa1b, Tpm3, Spcs1, Srp14, Rplp1

Down-regulated or lower (298):
Abcd3, Acaa2, Acadl, Acadm, Acadvl, Acat1, Aco2, Acot13, Acsl1, Acss2, Acyp2, Adipoq, Adk, Adsl, Agl, Aldh1a1, Aldh6a1, Amy1, Ank1, Aox1, Ap4s1, Aqp1, Art1, Art3, As3mt,
Asb11, Atp1a2, Atp1b1, Atp2a1, Atp5f1a, Atp5f1b, Atp5f1c, Atp5f1e, Atp5mc1, Atp5mc2, Atp5mc3, Atp5mf, Atp5pb, Atp5pd, Atp5pf, Atp5po, Bckdha, Bckdhb, Bdh1, Bsg, Btbd1, Cacna1s, Cat, Cav1, Ccng1,
Cdk2ap1, Chchd10, Chchd3, Chpt1, Ckm, Ckmt2, Clpx, Cluh, Clybl, Cmya5, Coq7, Coq8a, Coq9, Cox4i1, Cox5a, Cox5b, Cox6a2, Cox6c, Cox7a1, COX8BP, Cpt1b, Cpt2, Cs, Cyc1, Ddit4l,
Decr1, Dek, Dgat2, Dhrs4, Dkk2, Dlat, Dnajc15, Dusp1, E2f6, Ech1, Echs1, Eci1, Eef1g, Eif3f, Eno3, Ephx2, Etfa, Etfb, Etfdh, Fabp3, Fabp4, Fam162a, Fdx1, Fkbp3, Flnb,
Fnta, Fxyd6, Fyco1, Fzd9, Gabarapl1, Ghr, Ginm1, Cycs, Gmpr, Got1, Gpam, Gpcpd1, Grb14, Grpel1, Gys1, H3f3a, Hadh, Hadha, Hadhb, Hhatl, Hibadh, Higd2a, Hint2, Hk2, Hmgb3,
Hsd17b10, Hsd17b4, Hsdl2, Idh2, Idh3a, Idh3g, Isca2, Iscu, Itgb1bp2, Itm2b, Ivd, Kcna7, Kdg4, Ldha, Ldhb, Lpin1, Lpl, Lrpprc, Lynx1, Map1lc3b, Map2k3, Marchf6, Mb, Mccc1, Mcee,
Mcrip2, Mdh1, Mdh2, Mfn1, Mgst1, Mlf1, Mpc1, Mpc2, Mpi, Mrpl14, Mrpl18, Mrpl23, Mrpl27, Mrpl42, Mrps24, Mrps28, Psap, Mtfp1, Myh1, Myh2, Myl3, Myom2, Ndufa10, Ndufa11, Ndufa13,
Ndufa3, Ndufa5, Ndufa6, Ndufa8, Ndufa9, Ndufab1, Ndufb10, Ndufb11, Ndufb2, Ndufb4, Ndufb5, Ndufb8, Ndufb9, Ndufc1, Ndufc2, Ndufs1, Ndufs2, Ndufs3, Ndufs4, Ndufs6, Ndufs7, Ndufs8, Ndufv1, Ndufv2, Neat1,
Nipsnap2, Nnt, NR1I4, Nudt7, Ogdh, Oxct1, Pank1, Pcp4l1, Pdha1, Pdhb, Pdk4, Pdzrn3, Pfkfb1, Pfkm, Pgm2, Phkb, Phyh, Phyhd1, Pin1, Pink1, Pkia, Pla2g12a, Plaat3, Plbd1, Plin4,
Plin5, Plpp3, Ppp1r1a, Pptc7, Prdx2, Prdx3, Prdx5, Prdx6, Prkg1, Psme1, Ptp4a3, Pttg1, Pxmp2, Tns1, Pygm, Rabac1, Ramp1, Rgs5, Rhou, Rilpl1, Rpl22l1, Rpl3l, Rps13, Ryr1, S100a1,
Samm50, Sar1b, Cd36, Sdha, Sdhb, Sdhc, Sdhd, Sgca, Sh3glb1, Slc16a1, Slc25a11, Slc25a20, Slc25a3, Slc25a4, Slc41a1, Slirp, Sod2, Stard7, Sucla2, Suclg1, Tacc2, Tcap, Tcea3, Timm17a, Timm23,
Timm8b, Tmem126a, Tmem242, Tmod4, Tnnc2, Tnni2, Tnnt3, Tpi1, Tpm1, Tpm2, Tuba8, Ube2b, Ubr3, Ugp2, Uqcrb, Uqcrc1, Uqcrc2, Uqcrfs1, Vdac1, Vdac3, Vegfb, Wfs1, Wwp1
